# TAOK2

Organism: Homo sapiens
Source: Harmonizome dataset LINCS L1000 CMAP CRISPR Knockout Consensus Signatures
Set type: gene perturbation
Association: gene-gene associations by differential expression of gene A following perturbation of gene B
Measurement: gene expression by L1000 assay

TAO kinase 2. This gene encodes a serine/threonine protein kinase that is involved in many different processes, including, cell signaling, microtubule organization and stability, and apoptosis. Alternatively spliced transcript variants encoding different isoforms have been described for this gene. [provided by RefSeq, Oct 2011] (NCBI Entrez Gene Database, 9344)

Increased expression (250):
MBOAT7, HSPA1A, ISG20, TUBB2A, PUF60, ATF3, G3BP1, CEMIP, KLF6, CXCL14, GPRC5A, HSPB1, CRYAB, SWAP70, ALCAM, DDR2, EIF5A, HSPH1, AQP3, MYBPC1, BAG3, IKBKE, CDKN1A, NPIPB3, EEF1A2,
ITGB1BP1, FGF1, MYO1B, FOXC1, BTG1, LBH, NNMT, ADM, NEFM, DDIT3, GABRP, IER5, RFTN1, YPEL5, LRP4, PLPPR4, OXTR, BAG1, CLTB, HEY1, DHDDS, UFM1, EGR1, RCAN1, PSMB8,
TENT5A, MGLL, DNAJB9, PXMP2, CTNNAL1, NPEPL1, TUBB2B, IRX5, DUSP10, OXA1L, DIPK1A, HMOX1, SORBS2, GRB7, THBS1, TNFRSF12A, TAGLN2, TCIM, RASSF1, RGS4, MAP4, CD58, HSPA8, DUSP3, EEF1D,
CXCL8, HPRT1, PADI2, BAMBI, RPS14P3, TRIP6, CD59, CRABP1, SLC75A1, TNNT1, CCL22, CRLF1, ARL6IP1, AQP4, ACTA2, IGBP1, PPP1R15A, DYNLL1, GLA, RXYLT1, COX7A2L, PPA1, HILPDA, RASGRP3, GULP1,
SMYD2, HOMER3, TG, RTN2, YBX3, RPS27L, SERPINH1, GPX4, COMT, BAX, AHCY, ATP8B1, PMP2, TAC1, AKIRIN1, ATP5MC2, PNMA2, NUSAP1, APOL2, CHMP5, ETNPPL, ATF4, BBOX1, MAB21L1, MS4A12,
NRN1, DRAM1, KLF2, LGALS1, MYO1C, TRIB3, POSTN, COL4A2, BBLN, LPAR1, SCNN1B, MVP, OLFML2A, MXRA8, INHBA, GSTZ1, JPT1, RABGAP1, GPX1, STMN2, BDNF, EIF3G, INPP4B, H2BC5, NOTCH3,
GTF2H3, ZBTB43, FXR1, ZMYM2, CLNS1A, MEF2C, IPO7, GPR137B, LCP1, MXI1, PLEKHA4, MYDGF, AREG, EFEMP1, ITGA3, RPL14, EFHD1, TRIM22, UBFD1, ECM1, NEDD9, ASXL2, EIF3I, ATP6V1A, RAP1GDS1,
CYB5A, RSL1D1, OLA1, UBAP2, DEPP1, BST2, ZC2HC1A, DNAJA1, DDN, CLDN8, ID3, SNHG32, CCL17, S100B, CTSD, SAP18, PHF11, UGP2, EIF2S3, EIF3F, NPY1R, MAPT, RAB11FIP1, SSR3, AHSA1,
KIAA0753, OSBPL9, DNM1L, KRT7, CD79B, CSRP2, TNFRSF10B, TXNDC9, OGFRL1, H2AC6, HBP1, EIF4EBP1, TSC22D1, NUTF2, BUD31, ATP6V1H, MBD2, HINT1, DNAJC7, DUSP2, CHRNA3, GP1BB, GOLGA7, NT5C2, UBB,
NEU1, DBH, LY6E, MAP1LC3B, LRRN3, TMEM140, OPN3, JUNB, INHBB, PMAIP1, NVL, NR2F2, ANXA2P2, PYCARD, ATOX1, CRK, RHBDF1, AEN, MOBP, MIA, PRRG1, PTDSS1, TMEM160, GADD45A, POLR1E

Decreased expression (249):
AKR1C3, ANPEP, SERPINA1, PLBD1, APOA1, ALB, APOB, OLFM4, TMSB15A, PCNA, PBX1, LYZ, DPYSL3, PTGIS, AKR1B10, CPVL, COPS7A, S100A12, SCNN1A, AGR2, MGP, CRISP3, ALDH1A2, IQGAP2, ALDH1A1,
TDO2, SELENOP, GSTA1, APOA2, HDAC4, MS4A4A, AFP, PLA2G2A, CLGN, LGR5, POLR2D, GPC3, AKR1C2, CSRP3, SFRP1, PDGFC, ALOX5, EGFL6, KRT19, NBL1, AHSG, SOX11, CADPS2, C2CD5, ALDH3A2,
C5AR1, REG3A, CDC20, ZNF423, SERPINA6, STK10, TSPAN7, CCR2, APOC3, GALNT12, TBC1D16, NLGN4X, ARG2, MECOM, ATP11B, ELP1, GATA6, AKR1C1, GAS1, FXYD3, MGAM, SLC24A3, KCTD12, LEF1, TSPAN8,
ALDH1A3, ICMT, CYP4F3, FABP1, PMM2, CACNA2D2, MFAP4, PFN2, GPX2, SERPINF1, PCSK1, CPE, ID1, ADIRF, APOH, XCL1, PI3, NIBAN1, SLC35E2B, DEFA5, SAMSN1, COLEC12, NAP1L3, GIMAP6, COL6A2,
ACSL1, DPT, MANSC1, TENT4A, STEAP1, ALDH3A1, NIT1, WT1, FGFR3, GZMB, TMEM230, RNF130, GALNT3, CCL20, PDLIM3, FBLN1, FUCA1, KYNU, TGFBR3, F13A1, LRIG1, FBXO21, GFPT2, PERP, COL1A2,
CADM1, OGN, SUB1, RTN1, ST6GAL1, RNASE6, SMCHD1, SERPINE2, MYBL1, ANKRD10, COL6A1, STON1, PDGFRA, KANK2, FCGR2A, CD93, EPHX2, CILP, SRSF1, SLC7A8, DHRS2, HMGCS2, TPSAB1, RNF144A, NTS,
CLEC7A, CD9, MUC16, GIPC2, CCR1, FCER1A, SVIL, PCK1, SLC7A9, HMGN3, ALDOB, KLRF1, ZFP36L1, S100A9, RERE, CD14, SIAH2, ZMIZ1, ESR1, TCFL5, RAD23B, FCER1G, CANT1, MS4A6A, CDH1,
ITGAM, NELL2, GNA11, PPL, CEACAM8, CRISPLD2, NR2F1, MPPED2, ASPN, CCPG1, CBX7, DEFA6, XYLT1, SPARCL1, MGAT4A, HLTF, MFAP5, ZFPM2, ACP3, DCN, SIDT2, MN1, RAI2, KCNK3, ITGA6,
GPRASP1, ABAT, CRTAM, MCUB, OSR2, CYP3A4, FGR, ROBO1, STK26, PRUNE2, CBS, CHD7, DKK2, BMAL2, CX3CR1, CSAD, IL1RN, AFG2B, CHRDL1, NKX2-2, CHN2, PRRX1, IMPA2, GPR171, ASPM,
MECP2, SLC7A7, RBPJ, NMU, EPHX1, GRIA2, GSTA4, SORD, ACAD8, C1orf115, SOBP, H2AZ2, EPB41L3, SERPINA7, C7, DMXL1, PLAAT1, SLC37A4, PER3, PTGER3, AADAC, CDC7, IL27RA, SPON1

Link: https://ncbi.nlm.nih.gov/gene/9344
